LJP007 HCC515 24H-quizartinib-10
Homo sapiens, Enrichr library LINCS L1000 Chem Pert

Set type: genes differentially expressed after treatment with a drug or compound
Resource: https://clue.io/

Up-regulated or higher (59):
- CCN1 (cellular communication network factor 1)
- NNMT (nicotinamide N-methyltransferase)
- RGCC (regulator of cell cycle)
- CTSL (cathepsin L)
- DUSP1 (dual specificity phosphatase 1)
- PENK (proenkephalin)
- CD1E (CD1e molecule)
- SPRED2 (sprouty related EVH1 domain containing 2)
- FOLR1 (folate receptor alpha)
- PYCR1 (pyrroline-5-carboxylate reductase 1)
- MAFF (MAF bZIP transcription factor F)
- CARS1 (cysteinyl-tRNA synthetase 1)
- RGS16 (regulator of G protein signaling 16)
- HSPH1 (heat shock protein family H (Hsp110) member 1)
- GUCY1B1 (guanylate cyclase 1 soluble subunit beta 1)
- CDIPT (CDP-diacylglycerol--inositol 3-phosphatidyltransferase)
- INHBA (inhibin subunit beta A)
- LAMP3 (lysosome associated membrane protein 3)
- VAT1 (vesicle amine transport 1)
- SCG2 (secretogranin II)
- CTSD (cathepsin D)
- HSPA6 (heat shock protein family A (Hsp70) member 6)
- BNIP3L (BCL2 interacting protein 3 like)
- GUCY1A1 (guanylate cyclase 1 soluble subunit alpha 1)
- BGN (biglycan)
- FOSL2 (FOS like 2, AP-1 transcription factor subunit)
- KYNU (kynureninase)
- MSLN (mesothelin)
- NDUFS8 (NADH:ubiquinone oxidoreductase core subunit S8)
- CDH11 (cadherin 11)
- TIMP3 (TIMP metallopeptidase inhibitor 3)
- EGFR (epidermal growth factor receptor)
- HSPA8 (heat shock protein family A (Hsp70) member 8)
- DNAJB1 (DnaJ heat shock protein family (Hsp40) member B1)
- IL13RA2 (interleukin 13 receptor subunit alpha 2)
- TNFAIP3 (TNF alpha induced protein 3)
- WT1 (WT1 transcription factor)
- POLR1D (RNA polymerase I and III subunit D)
- SLC5A3 (solute carrier family 5 member 3)
- SLC7A11 (solute carrier family 7 member 11)
- FOSL1 (FOS like 1, AP-1 transcription factor subunit)
- MICAL2 (microtubule associated monooxygenase, calponin and LIM domain containing 2)
- XIST (X inactive specific transcript)
- S100P (S100 calcium binding protein P)
- MAP7 (microtubule associated protein 7)
- PRKAG2 (protein kinase AMP-activated non-catalytic subunit gamma 2)
- FOXJ3 (forkhead box J3)
- CCN2 (cellular communication network factor 2)
- TSC22D1 (TSC22 domain family member 1)
- IDS (iduronate 2-sulfatase)
- DRAM1 (DNA damage regulated autophagy modulator 1)
- ISCU (iron-sulfur cluster assembly enzyme)
- WDR45 (WD repeat domain 45)
- RGS5 (regulator of G protein signaling 5)
- FASTKD5 (FASTK mitochondrial RNA regulator 5)
- CXCL10 (C-X-C motif chemokine ligand 10)
- GEM (GTP binding protein overexpressed in skeletal muscle)
- VEGFA (vascular endothelial growth factor A)
- TPP1 (tripeptidyl peptidase 1)

Down-regulated or lower (95):
- ACACB (acetyl-CoA carboxylase beta)
- ACTG2 (actin gamma 2, smooth muscle)
- ADD3 (adducin 3)
- ALOX5 (arachidonate 5-lipoxygenase)
- ANXA1 (annexin A1)
- ASRGL1 (asparaginase and isoaspartyl peptidase 1)
- BLM (BLM RecQ like helicase)
- BTBD1 (BTB domain containing 1)
- CADM1 (cell adhesion molecule 1)
- CCNA2 (cyclin A2)
- CCND2 (cyclin D2)
- CD24 (CD24 molecule)
- CD36 (CD36 molecule (CD36 blood group))
- CDC45 (cell division cycle 45)
- CDH1 (cadherin 1)
- CDK1 (cyclin dependent kinase 1)
- CENPU (centromere protein U)
- COL9A3 (collagen type IX alpha 3 chain)
- CRYBG1 (crystallin beta-gamma domain containing 1)
- CSTA (cystatin A)
- CX3CR1 (C-X3-C motif chemokine receptor 1)
- CYTL1 (cytokine like 1)
- DDX3Y (DEAD-box helicase 3 Y-linked)
- DLK1 (delta like non-canonical Notch ligand 1)
- DMD (dystrophin)
- DTL (denticleless E3 ubiquitin protein ligase adapter)
- EZH2 (enhancer of zeste 2 polycomb repressive complex 2 subunit)
- FABP4 (fatty acid binding protein 4)
- FABP5 (fatty acid binding protein 5)
- FANCI (FA complementation group I)
- FBN1 (fibrillin 1)
- FGFR3 (fibroblast growth factor receptor 3)
- FST (follistatin)
- FSTL1 (follistatin like 1)
- GATM (glycine amidinotransferase)
- GCA (grancalcin)
- GINS2 (GINS complex subunit 2)
- GJA1 (gap junction protein alpha 1)
- GYPC (glycophorin C (Gerbich blood group))
- H2AX (H2A.X variant histone)
- HES1 (hes family bHLH transcription factor 1)
- HMG20B (high mobility group 20B)
- ITGA6 (integrin subunit alpha 6)
- ITGB3BP (integrin subunit beta 3 binding protein)
- KANK1 (KN motif and ankyrin repeat domains 1)
- KCNJ16 (potassium inwardly rectifying channel subfamily J member 16)
- KCTD12 (potassium channel tetramerization domain containing 12)
- KRT14 (keratin 14)
- KRT15 (keratin 15)
- LCN2 (lipocalin 2)
- LTF (lactotransferrin)
- MARCKS (myristoylated alanine rich protein kinase C substrate)
- MCM5 (minichromosome maintenance complex component 5)
- MCM6 (minichromosome maintenance complex component 6)
- MMD (monocyte to macrophage differentiation associated)
- NES (nestin)
- NRIP1 (nuclear receptor interacting protein 1)
- NTS (neurotensin)
- PADI2 (peptidyl arginine deiminase 2)
- PCNA (proliferating cell nuclear antigen)
- PEG10 (paternally expressed 10)
- PLEKHJ1 (pleckstrin homology domain containing J1)
- PLK1 (polo like kinase 1)
- PRC1 (protein regulator of cytokinesis 1)
- PRKAR2B (protein kinase cAMP-dependent type II regulatory subunit beta)
- RFC2 (replication factor C subunit 2)
- RPS4Y1 (ribosomal protein S4 Y-linked 1)
- RUBCNL (rubicon like autophagy enhancer)
- S100A9 (S100 calcium binding protein A9)
- S100B (S100 calcium binding protein B)
- SEMA5A (semaphorin 5A)
- SERPINA1 (serpin family A member 1)
- SERPINE2 (serpin family E member 2)
- SFRP1 (secreted frizzled related protein 1)
- SGCE (sarcoglycan epsilon)
- SMC4 (structural maintenance of chromosomes 4)
- SOX10 (SRY-box transcription factor 10)
- SPARC (secreted protein acidic and cysteine rich)
- SPRR1A (small proline rich protein 1A)
- SPRR1B (small proline rich protein 1B)
- TACSTD2 (tumor associated calcium signal transducer 2)
- TAGLN2 (transgelin 2)
- TCF4 (transcription factor 4)
- TCTN1 (tectonic family member 1)
- TF (transferrin)
- TFAP2A (transcription factor AP-2 alpha)
- TNC (tenascin C)
- TUBB3 (tubulin beta 3 class III)
- TUBB4B (tubulin beta 4B class IVb)
- TUBB6 (tubulin beta 6 class V)
- TXNIP (thioredoxin interacting protein)
- TYMS (thymidylate synthetase)
- USP13 (ubiquitin specific peptidase 13)
- WNT5A (Wnt family member 5A)
- ZWINT (ZW10 interacting kinetochore protein)
